Set: NLRP1
Species: Homo sapiens
Database: Harmonizome dataset LINCS L1000 CMAP CRISPR Knockout Consensus Signatures
Description: NLR family, pyrin domain containing 1. This gene encodes a member of the Ced-4 family of apoptosis proteins. Ced-family members contain a caspase recruitment domain (CARD) and are known to be key mediators of programmed cell death. The encoded protein contains a distinct N-terminal pyrin-like motif, which is possibly involved in protein-protein interactions. This protein interacts strongly with caspase 2 and weakly with caspase 9. Overexpression of this gene was demonstrated to induce apoptosis in cells. Multiple alternatively spliced transcript variants encoding distinct isoforms have been found for this gene, but the biological validity of some variants has not been determined. [provided by RefSeq, Jul 2008] (NCBI Entrez Gene Database, 22861)
Link: https://ncbi.nlm.nih.gov/gene/22861
Set type: gene perturbation
Association: gene-gene associations by differential expression of gene A following perturbation of gene B
Measurement: gene expression by L1000 assay

Increased expression (249):
IFI27, XIC, S100A10, GNAS, ADGRG2, LYPD1, MCL1, PDZD2, KLK5, TAC1, GPM6B, DHRS2, DKK1, ITGA6, ISG15, TNFRSF10B, CAV1, KRT14, XPO7, IFITM1, ANXA3, LAPTM4B, KLK10, SYNGR3, IFI16,
BCAT1, IFI44L, IFIT1, SLC2A5, LMO2, SST, PTPRZ1, SERPINB2, EXOC5, DUSP11, PRNP, MX1, CCND2, SPRED2, TAGLN2, PDLIM1, FABP1, RBMS1, TIGAR, MBD1, FABP7, MNAT1, ADGRG6, ASS1, TNFAIP3,
BEX1, DEFB1, CX3CR1, CYP4B1, UBE2H, MAGEA12, PLLP, TSPAN13, OXTR, PLK2, KRT5, S100A11, F2RL1, ME2, MYO1C, AKAP8, SOX17, WNK1, GAB2, TRIM22, STAT3, LAMC2, SNX7, EDNRB, CA2,
NRBF2, ANXA1, APOB, CCL14, HAL, MAGEA3, AKR1B10, EIF5, TFAP2C, TPBG, TGFBR2, GTF3C3, STK10, HMBOX1, IFIT3, HSP90AA1, MATN2, CDH2, TANK, RIGI, RNFT1, LGALS3, KDM6A, HSPB8, REEP5,
ABCG2, TEX10, LPIN1, PTHLH, CLDND1, TAF9B, CTTN, DCBLD2, WIPI1, KPNA4, HACD3, HSPA4L, YES1, SLC35G2, CADM1, STK17A, QPRT, ERGIC2, PODXL, PAK1, MAGEA1, GGH, ABCB1, LEPROT, PSAT1,
PHLDA1, CFI, RAB11FIP1, KLF7, CARMIL1, RANBP9, S100P, CD59, NID1, FGF13, IL1A, FNBP1, DCHS1, DSG1, MARCHF7, RBM34, ASAP1, AP1S2, LAMA3, EDN3, EMP1, ALB, BCHE, CLIC5, CAV2,
CARD10, COL4A2, FCGR3B, CXCL8, JMJD1C, ANKRD11, GNA13, DAAM1, MBNL2, NPM1, MAP1LC3B, MFAP3L, KLF6, ARG1, FABP5, MICB, FAM169A, ARL5A, APOA2, SERPINB8, NEK7, SORL1, RNASET2, HP, ZFYVE21,
RIDA, ORM1, BEX3, ELL2, IFI44, MT1X, C9, LRRFIP1, CALML5, SRSF1, MAP3K7CL, VPS72, PUF60, PXDN, TKTL1, ABCA1, BTG3, FOXG1, PMAIP1, TCN1, RNF11, RNF103, DCPH1, TRAM1, DMD,
FZD3, DMTF1, TFDP1, MMP16, KDM3A, ATAD2, MYO1B, CNOT4, CLEC2D, PTCH1, CBFB, PGCKA1, PELI1, IFITM3, FEZ1, IL1R2, SPINK1, FZD6, IL1RAP, USP9X, CCL4, ZNF281, CASP7, ST3GAL6, KRT23,
PIGP, COPA, AADAC, FHL2, ELOVL2, RBM25, HSPA1A, DAZAP2, CSRP2, SLC16A2, NKG7, H2AC6, IVNS1ABP, USP34, CAPRIN2, IL6ST, RNF44, PLS3, ITM2C, SOS1, TYRP1, SLC30A1, GATM, TMOD3

Decreased expression (249):
WDR7, RPS4Y1, MAP7, SSBP2, NUPR1, TOX3, LIMCH1, PRKAR2B, TPSAB1, ZDHHC6, PLPP3, IGFBP5, KDM5D, TMSB15A, ZBTB18, BASP1, CD52, MAOA, LTF, TSPAN4, PTP4A2, CCL19, MAP3K5, COL6A3, PRKACB,
EIF1AY, DEGS1, FADS1, FASN, SORBS2, RAPSN, PLA2G7, AEBP1, ICA1, DLK1, GREM1, SLC44A4, NR2F1, FST, RTN1, NID2, H1-2, JPT2, TMC5, CTBP2, PLOD2, GUCY1A1, GUSB, RTN3, SOX9,
AGR2, PAPSS2, IDO1, COLEC12, IL1R1, FBLN1, CYFIP2, MMP12, KIAA0930, LXN, PRG2, ASB13, NVL, ALDH3A2, TRIB2, CXCL9, MYH11, TGM2, CLDN4, DCXR, HOXC6, PPP3CA, CYP1B1, BMP4, CDKN2C,
TNC, NNMT, PDGFRA, KCNN4, COG7, PNPLA6, CRYM, ZNF331, CRLF1, IPO13, KLK3, PDZRN3, DPYSL2, MYB, BCL11A, IKBKE, LGALS2, SOCS1, CLGN, EPHB6, SREBF2, PMP22, TCF4, SEPTIN11, IL7R,
MXRA8, ELOVL5, ADCY2, CLDN3, TMPRSS2, MLPH, COX7A1, DEPP1, MACROD1, GALNT7, LOX, TBC1D4, DNAJC12, KLK2, AKR7A2, TSPO, SPOCK1, FARP1, NBL1, IGSF6, TM7SF2, GADD45G, SLC5A6, CHEK2, EFHD2,
C1orf115, EPHX1, PYGB, CD1C, SLC4A4, NPR3, GOLM1, FAM13A, ATP8A1, DEPTOR, NKX3-1, TBC1D9, SYNE1, RRAGA, COXFA4L2, CLEC10A, GJA1, AP2S1, CYB5A, SCGB1D2, KCNS3, BCL7B, PDLIM3, TXNL1, SSBP3,
ST18, CNTNAP2, BHLHE41, INSM1, ZCCHC2, DGKZ, H2AX, GAS1, CBX5, COL4A3, SCPEP1, CHKB, SIGLEC15, HK2, ISYNA1, TGFB1, CXCL13, PLXNB2, TMEM158, MRTFB, BCL7A, GPRASP1, DHCR24, RNF144A, SFTPA2,
LPAR1, G6PD, COMP, ARHGAP22, ATP2A3, DPP4, PRKCSH, UBE2C, MMP9, RANGAP1, GBE1, ADAMDEC1, RCAN2, HPGDS, ERMP1, DCLK1, CD84, PAN2, LRRC15, CENPM, ZWINT, FBP1, CAMP, NSMCE4A, ITGA5,
ENTPD6, PKM, GPX4, KRT17, HNMT, SLC4A2, MAZ, CPA3, HMGB2, LMO3, MTARC1, THOC6, SUN2, PHGDH, DDAH1, F5, NARF, NUDT11, INTS1, MYCN, CELSR1, BIRC5, EHD2, CLDN8, STK39,
DDX3Y, TSPAN1, GCHFR, CLIC2, ACP3, CST6, LGR5, ECHS1, LRBA, ADM, SKAP2, SNRNP40, MED22, TBC1D16, IGFBP4, LAMB2, PIR, JAG1, PFKP, FIG4, AK1, SEMA3C, CD36, ATXN10
